# SLC38A1

Organism: Homo sapiens
Source: Harmonizome dataset LINCS L1000 CMAP CRISPR Knockout Consensus Signatures
Set type: gene perturbation
Association: gene-gene associations by differential expression of gene A following perturbation of gene B
Measurement: gene expression by L1000 assay

solute carrier family 38, member 1. Amino acid transporters play essential roles in the uptake of nutrients, production of energy, chemical metabolism, detoxification, and neurotransmitter cycling. SLC38A1 is an important transporter of glutamine, an intermediate in the detoxification of ammonia and the production of urea. Glutamine serves as a precursor for the synaptic transmitter, glutamate (Gu et al., 2001 [PubMed 11325958]).[supplied by OMIM, Mar 2008] (NCBI Entrez Gene Database, 81539)

Increased expression (250):
XIC, ANXA3, GOLGA8A, IFI44L, ZDHHC6, TNFSF10, TACSTD2, AMDHD2, ARHGAP29, AIM2, MAFB, FABP4, BCHE, S100A2, IFI44, CLEC2B, KRT17, HSPA1A, ZNF91, SLPI, CP, RBMS1, TBC1D9, ARHGEF3, MET,
PNN, KRT14, SMARCA1, BST2, LOX, GBP1, SERPINB8, OSBPL10, RPL10, PODXL, MICALL1, S100A12, PLK2, IFRD2, MRPS16, CXCL1, DCBLD2, ABLIM1, ACSL1, BCAT1, CTTN, ESR1, CALD1, CYP4B1, CASP2,
CDH3, GAB2, RGCC, TGFBR2, ACTN1, CRABP2, HERC5, NSA2, PRNP, MECOM, ST3GAL6, ASAP1, EIF2S3, GBP2, CPVL, LRIG1, ZNF395, STUB1, CD55, FOLR1, DNAJA3, RIN2, IRS2, KLK7, WSB1,
IFIT1, CXCL8, HACD3, CLGN, SAMD4A, TFRC, AP1S2, MAMLD1, PTK2, CDKN1A, ST3GAL1, MCM2, HSP90AA1, SLC2A5, OAS3, CITED2, CAV2, CXADR, CYBB, NAV2, OSMR, DLG1, CSRP2, SFRP1, EIF4G1,
PPL, PLAAT3, COL4A5, NPIPA1, RSL1D1, PTPRG, NBPF10, UBASH3A, RSAD2, MNDA, LOC105375355, PLP1, NFKBIA, PKD1P1, AZGP1, CLDN1, MXI1, ADGRL2, SLC1A3, BCL6, MGP, LRRFIP1, CDC42SE1, UBE2H, CD40,
IL36G, NOX4, FOXO1, ZBED2, SCARB2, ESM1, TRIM22, ZC3HAV1, SERPINA3, SLC39A6, KLK10, DNAJA1, FLNA, TMEM230, RDX, PKD2, EMX2, AKAP12, SRSF1, TNFRSF12A, MPPED2, KDM6A, BHMT2, STON1, CNN3,
SCGB2A2, PDZD2, XAF1, HSPB8, LYPD1, TCEAL2, GCH1, APOBEC3A, KANK1, ADAMTSL3, NKTR, S100A9, CA2, RAB38, IL1RN, PALMD, KPNB1, ZHX2, NMD3, BTG3, ATP2B4, CXCL9, APOC3, SERPINB9, WAC,
PTPRM, F13A1, TASOR2, ADAMTS1, LEPROT, IFIT3, RBM39, THBD, GTF2I, NPC1, TOM1L1, WWC3, TNC, IRAK1, ZKSCAN1, MX2, SELL, MYOF, ARG1, HERC6, CPE, ENPEP, CD164, FOSL2, ATP6V1G1,
WDR6, ADAM10, JAK1, PSAT1, MYH10, IL6ST, IARS1, SNAPC1, SF3B1, ERBB4, WASF1, CSRP3, B3GALNT1, UCP2, OSBPL9, IQGAP2, WWC1, GRAMD2B, CBX6, PDE4B, NXN, MS4A3, DHRS2, MDM2, TBL1X,
PFKP, AOX1, APOA1, SLC6A14, CCL8, BCL2A1, SCD, SPRY1, LIMCH1, CHD9, GPC3, MAPK14, SETD5, ARMCX2, ZC3H7A, SLC7A7, TMEM100, YIPF5, CCNL2, PLIN2, HOXB6, HACD1, SLC7A1, RIGI, RC3H2

Decreased expression (249):
GAPDH RPS4Y1 KDM5D EIF1AY GPX2 CEACAM5 CLCA1 CHEK2 TFF3 OLFM4 DLK1 FGFR3 CEACAM7 MUC2 SIRT3 NOX1 AGR2 MMP12 PTPRN2 SYNGR3 SATB2 EPHB2 FCGBP SERPINF1 SMAGP
SLC26A3 LEFTY1 DDX3Y SPINK1 MYB JCHAIN LPAR1 PIGR GLB1L2 ATP10B IKBKE CDH17 TSPAN7 SPINK4 AOC1 ZG16 MAP7 UGT2B17 LGALS4 FABP1 IGFBP6 GPA33 AKR7A2 TRPM4 CREB3L1
GLOD4 PADI2 LGALS1 KRT20 MBD1 FAM171A1 MS4A12 PLA2G2A ADO TPPP3 TMEM176B TMEM176A CCL21 DPYSL3 RTN1 ADH1C MCOLN1 AGTR1 CHKB HMGB3 AKR1C1 NTRK2 PARM1 MUC5B UCHL1
STEAP3 FAR2 PENK ST14 TUBA1A RAB40B MAP2K6 RAPGEF5 AKR7A3 ID1 COMP CYP1B1 DPYSL2 THBS2 CLEC3B ATP8A1 PCCA WFDC1 SYT1 BAD TFCP2L1 APLP2 STAP2 EPHB3 SRGN
CRABP1 RNF43 DNASE1L3 DEFA6 CNOT4 PDGFRA SUPV3L1 GUCA2A CFTR GGH DIPK1A PLA2G10 H2AX ATP8B1 USP9Y HMGB2 SFRP4 IFITM1 PID1 AQP8 CTSD KLF2 SOD3 TGFBI PRSS3
MMP1 TMEM158 NEK2 TVP23B CEMIP CRELD2 LGALS9 MYH11 ACOT7 THYN1 TOR3A MYCL COQ8A BCL2L14 NID2 CLCA4 NXPE4 DEFA5 CHP2 FERMT1 ITGA8 MOXD1 SLC5A6 VDAC3 ACAN
MICALL2 PBLD MB RCAN2 TPSAB1 SPINK5 CDX1 TECR IL7 NANS HLA-DQA1 HGSNAT RBM3 CCL5 SORBS3 USH1C APOD PGAP4 CLEC11A SFTPA2 ELF3 VCAM1 ISYNA1 DCXR HEPH
GREM1 TCF7 FRZB COL14A1 PIGZ ACAA2 CD177 DPEP1 AHCYL2 ACAT1 WNT5B NAT2 MEP1A CYP27B1 PTK2B LRRC19 CIT PRR5 TP53I3 ENO1 CD3E MAOA AKR1C2 CDC20 CFH
NNAT SULT1B1 JAM3 EXPH5 DNAJB14 HSD11B2 IPO13 XYLT1 COL3A1 CPQ CRYBG1 REG1B TUBB2B SQOR GSTT1 NBL1 CD1A KBTBD4 TRIM8 CDC45 VPS4B PPIH LAD1 ABHD2 ANG
YWHAH TCIM CD4 ACP5 AKAP7 RELN HTRA1 VPS41 IL2RG EPS8L3 TCEAL1 COL6A3 PTPRD CCNF MUC13 SEPTIN11 BEST2 PRPS2 UGT2B15 LMNB2 ADORA2B PCSK1 FABP5 GSE1

Link: https://ncbi.nlm.nih.gov/gene/81539
